# Indomethacin-9.6 mg/kg in Water-Rat-Heart-5d

Organism: Rattus norvegicus
Source: Enrichr library DrugMatrix
Set type: genes differentially expressed in rat or human cells and tissues after a compound
Resource: https://ntp.niehs.nih.gov/drugmatrix/

Up-regulated or higher (276):
Abcc1, Acadl, Acadvl, Ahdc1, Aif1, Ak3, Akr1a1, Aldh3a2, Alox15, Alox5ap, Anp32a, Anp32e, Anxa1, Ap1s2, Arl6ip5, Arl8b, Atp2b1, Atp6v1f, B3galnt1, Bag3, Bfar, Bhlhe41, Bnip3l, Btbd1, Btbd10,
Btf3, C17h6orf62-ps1, C1qa, C1qb, C1qc, C1s, C2, Capg, Carhsp1, Casq1, Cavin1, Cblb, Ccl6, Ccnd2, Ccnt2, Cd14, Cd36, Cd48, Cd53, Cd63, Cdc42, Cdc50a, Cdk19, Cebpd, Cib1,
Cidea, Cipc, Clec4a3, Clic2, Clic5, Clu, Cnot8, Cnppd1, Col4a1, Commd8, Cotl1, Cox6a2, Cp, Cpd, Cr1l, Creg1, Csde1, Csrp3, Cstb, Ctla2a, Ctsl, Ctss, Cul3, Cxcl1, Cxxc5,
Dcn, Ddc, Ddx24, Ddx6, Decr1, Depp1, Dexi, Dlc1, Dnajc9, Ece1, Eef1b2, Ehd4, Eif3a, Eif4ebp1, Eif5b-ps1, Emc10, Emc3, Enc1, Ergic1, Esam, Etfb, Fgl2, Fhl1, Fxyd2, Fyttd1,
Gbe1, Gda, Glod5, Glul, Gmfg, Gnao1, Gpnmb, Herpud1, HIAT1, Hip1, Hmgn1, Hmgn3, Hmox1, Hprt1, Hspa8, Hspb7, Htra3, Ifngr1, Inpp5a, Irf2bpl, Itgb1, Jade1, Kank1, Klc1, Klf4,
Klf6, Klf9, Pnp, Kmt5a, Krcc1, Lamp2, Lcn2, Ldb3, Lgals3, Lmcd1, LOC100125365, LOC120101643, LOC498277, LOC690109, Lrg1, Lrp1, Lyve1, Lyz2, Magt1, Mgp, Mif, Mrpl16, Mrpl43, Msrb1, Mxd4,
Mylk3, Myot, Mypn, Ndufb5, Nek9, Nfib, Nol3, Npm1, Nr0b2, Nudt4, Oas1k, P2ry6, Palm2akap2, Park7, Pcbp1, Pde4b, Pde4dip, Pdia3, Pdk4, Pdlim5, Pecr, Pfdn2, Plac8, Plpp3, Pnpla2,
Pon2, Ppp2ca, Ppp2cb, Ppp3ca, Psma2, Psma4, Psma5, Psmd2, Psmd4, Psme2, Pxmp4, Pyroxd2, Rab11fip5, Rab5if, Rac1, Rasa1, Rbbp6, Rbis, Rbm25l1, Rbm3, Rbm8a, Rere, Retsat, RGD1563521, Rhoa,
Rhot1, Rnase4, Rnasek, Rnf10, Rpl10, Rpl10a, Rpl12, Rpl23, Rpl32, Rpl39, Rps11, Rps15, Rps19, Rps20, Rps6, Rps8, Rpsa, RT1-Da, RT1-DMb, Rtn4, S100a4, S100a9, Scp2, Selp, Serf2,
Serping1, Sertad2, Snw1, Sod2, Son, Sorbs1, Spon1, Spop, Spsb1, Src, Srrm2, Stard7, Stat3, Stt3b, Sypl1, Tagln2, Tcf4, Tcp1, Tfam, Tmed10, Tmed9, Tnrc6a, Top1, Tor1aip1, Tpm2,
Trim72, Trio, Tsc22d1, Tsc22d4, Tsen34, Tubb4b, Txn1, Tyrobp, Uba2, Ube2b, Ube2j2, Ubl3, Use1, Usp2, Vamp5, Vim, Vwf, Wbp1l, Wbp2, Ybx1, Ybx3, Zbtb7a, Zfand6, Zfp36l1, Zfp36l2,
Zfp598

Down-regulated or lower (324):
Abcf1, Abra, Acaa2, Acadm, Acads, Acot13, Acta1, Adamtsl4, Adora3, Adprhl1, Agl, Agrn, Akr1b1, Akt1, Akt2, Alas1, Anxa5, Aoc3, Apln, Apoo, Aqp7, Araf, Arf4, Arhgap21, Arid2,
Atf3, Atp1b1, Atp5f1a, Atp5f1c, Atp5f1d, Atp5mc1, Atp5mc2, Atp5mc3, Atp5pb, Atp5po, Bmal1, Bola3, Bpnt1, Bsg, Btg2, Bzw2, C1qbp, C20h6orf136, Ca14, Calm2, Calm3, Casq2, Cav1, Cavin2, Cavin3,
Ccdc141, Ccn2, Ccng1, Cd1d1, Cd74, Cdkn1a, Cfap20, Cfl1, Churc1, Cisd1, Ckap5, Ckm, Cmbl, Coa5, Cog2, Col4a5, Col5a1, Col5a3, Col6a1, Col6a3, Coq10a, Coq3, Cox14, Cox5a, Cox7a2l,
Cox7b, Cox8b, Cpt2, Crat, Cryab, Ctbp1, Cyb5b, Cycs, Dennd5a, Dhrs7c, Dmac1, Dot1l, Dram2, Dsp, Dusp2, Eci3, Eef1g, Egln1, Egln3, Ehd1, Ehd2, Eif5, Eln, Faap24, Fabp4,
Fads3, Fahd2a, Fam111a, Fblim1, Fbxw5, Fh, Fhl2, Fkbp1a, Flna, Fos, Fth1, G0s2, Gfm1, Gipc2, Gja1, Gmpr, Gpc1, Gpcpd1, Gpx3, Guk1, Hadh, Hadhb, Hcfc1r1, Hhatl, Higd2a,
Hikeshi, Hk1, Hmga2, Hopx, Hrc, Hspb3, Hspb6, Hspb8, Hspe1, Htra1, Ibsp, Id3, Idh3g, Igfbp5, Immt, Inhbe, Iqsec2, Isca1, Itga7, Itgb1bp2, Kat2b, Kcna2, Kgd4, Kmt2b, Lage3,
Lamp1, Lamtor1, Ldha, Ldhb, Lgals1, Lmod2, LOC685548, Loxl1, Lrpprc, Lrrc4b, Ltbp4, Macrod1, Man1c1, Map4k3, Mavs, Mcee, Mcrip2, Mdh2, Me1, Mfap5, Mfn1, Mgat3, Micos10, Mims1, Mlycd,
Mmp14, Mmp15, Mpc1, Mrfap1, Mrpl11, Mrpl15, Mrpl17, Mrpl27, Mrpl28, Mrpl42, Mrps16, Mrps23, Mrps24, Mrps30, Mrps7, Msmo1, Mtch2, Mtus1, Mtx2, Myadm, Mybpc3, Myh9, Myl3, Nap1l4, Ndufa10l1,
Ndufaf8, Ndufb10, Ndufb11, Ndufb7, Ndufb8, Ndufs7, Ndufv2, Nexn, Nid2, Nlgn2, Nptxr, Nrep, Osbpl9, Oxa1l, Pabir1, Pcsk6, Pdk1, Pdk2, Pgam1, Pgap6, Pgk1, Phlda1, Phldb1, Pitpnb, Pklr,
Pla2g5, Plaat3, Plec, Plekhf1, Plpp7, Pmm2, Pole4, Popdc2, Ppa1, Ppif, Ppp1cc, Ppp1r14c, Ppp1r3c, Ppp2r1b, Prdx1, Prdx2, Prph, Psma6, Psmb7, Ptcd3, Ptp4a3, Pts, Rab3a, Rab6a, Rack1,
Raly, Rangrf, Rbpms, Rd3l, RGD1565889, Rnf7, Rnpep, Rpl29, Rrad, Rrp7a, Rtl8a, Rtn2, Rxrg, Sar1b, Schip1, Scn7a, Sdhb, Sdhd, Septin4, Sh3bgr, Shank3, Sirt5, Slain2, Slc12a7, Slc16a1,
Slc25a3, Slc25a4, Slc2a4, Sln, Smad5, Smpd1, Smtn, Snrnp27, Sparc, Sparcl1, Spink8, Sptbn1, St3gal6, Stmn1, Sub1, Suclg1, Tacr1, Tfrc, Timm10, Timm17a, Timm21, Timp4, Tle5, Tmem14c, Tmem222,
Tmem38a, Tmem50b, Tmem65, Tnfsf12, Tnni3, Tnni3k, Tpm1, Tpm4, Tppp3, Tpt1, Trak2, Trim35, Tspan3, Txnip, Unc119, Uqcc1, Vdac2, Vdac3, Vegfa, Vegfb, Wdr1, Wdr83os, Ywhah, Zfp638
